AC-50-FR41_0.01uM
Homo sapiens, Harmonizome dataset NIBR DRUG-seq U2OS MoA Box Gene Expression Profiles

Dose=0.01uM, (7R)-2-amino-7-(4-fluoro-2-(6-methoxypyrazin-2-yl)phenyl)-4-methyl-5H,6H,7H,8H-pyrido(4,3-d)pyrimidin-5-one, Heat Shock Protein 90 (hsp90) Inhibitors targeting HSP90AA1 (Novartis, 16226184)

Link: https://pubchem.ncbi.nlm.nih.gov/compound/16226184
Set type: drug perturbation
Association: gene-drug perturbation associations by differential expression of gene following drug perturbation
Measurement: gene expression by RNA-seq

Increased expression (14):
- HSPB1 (heat shock protein family B (small) member 1)
- C19orf33 (chromosome 19 open reading frame 33)
- CD300LB (CD300 molecule like family member b)
- RPL18A (ribosomal protein L18a)
- RPLP2 (ribosomal protein lateral stalk subunit P2)
- CRYAB (crystallin alpha B)
- MYL2 (myosin light chain 2)
- RPL35 (ribosomal protein L35)
- UQCR10 (ubiquinol-cytochrome c reductase, complex III subunit X)
- LGALS1 (galectin 1)
- FAU (FAU ubiquitin like and ribosomal protein S30 fusion)
- SELENOW (selenoprotein W)
- DNAH17 (dynein axonemal heavy chain 17)
- RPL18 (ribosomal protein L18)

Decreased expression (1):
SERPINE1
